CPC013 MCF7 24H-BRD-K28115298-10.0
Homo sapiens, Enrichr library LINCS L1000 Chem Pert

Set type: genes differentially expressed after treatment with a drug or compound
Resource: https://clue.io/

Up-regulated or higher (146):
- AKR7A2 (aldo-keto reductase family 7 member A2)
- ARHGDIA (Rho GDP dissociation inhibitor alpha)
- AGFG2 (ArfGAP with FG repeats 2)
- MIA2 (MIA SH3 domain ER export factor 2)
- TRIM2 (tripartite motif containing 2)
- CEP85 (centrosomal protein 85)
- BICD2 (BICD cargo adaptor 2)
- NPR2 (natriuretic peptide receptor 2)
- BBX (BBX high mobility group box domain containing)
- FSHB (follicle stimulating hormone subunit beta)
- CCDC144A (coiled-coil domain containing 144A)
- DNMT3L (DNA methyltransferase 3 like)
- EDEM3 (ER degradation enhancing alpha-mannosidase like protein 3)
- CHN2 (chimerin 2)
- NR4A3 (nuclear receptor subfamily 4 group A member 3)
- LDB1 (LIM domain binding 1)
- ALOX5AP (arachidonate 5-lipoxygenase activating protein)
- ADCK2 (aarF domain containing kinase 2)
- KLHL26 (kelch like family member 26)
- ABR (ABR activator of RhoGEF and GTPase)
- PLS1 (plastin 1)
- CNDP2 (carnosine dipeptidase 2)
- ANK1 (ankyrin 1)
- ADH5 (alcohol dehydrogenase 5 (class III), chi polypeptide)
- PRCP (prolylcarboxypeptidase)
- HK2 (hexokinase 2)
- COL2A1 (collagen type II alpha 1 chain)
- BMP3 (bone morphogenetic protein 3)
- COX7B (cytochrome c oxidase subunit 7B)
- PPP2R5B (protein phosphatase 2 regulatory subunit B'beta)
- ADSL (adenylosuccinate lyase)
- CEP72 (centrosomal protein 72)
- ADCYAP1 (adenylate cyclase activating polypeptide 1)
- ANGEL2 (angel homolog 2)
- ESYT1 (extended synaptotagmin 1)
- STK10 (serine/threonine kinase 10)
- DUSP22 (dual specificity phosphatase 22)
- SPAG7 (sperm associated antigen 7)
- FNDC4 (fibronectin type III domain containing 4)
- MIF (macrophage migration inhibitory factor)
- NRF1 (nuclear respiratory factor 1)
- PTGES (prostaglandin E synthase)
- COPS7B (COP9 signalosome subunit 7B)
- CGREF1 (cell growth regulator with EF-hand domain 1)
- CCR9 (C-C motif chemokine receptor 9)
- PPIL2 (peptidylprolyl isomerase like 2)
- ATF5 (activating transcription factor 5)
- C14orf93 (chromosome 14 open reading frame 93)
- PVR (PVR cell adhesion molecule)
- B9D2 (B9 domain containing 2)
- GATA3 (GATA binding protein 3)
- NAXD (NAD(P)HX dehydratase)
- CRIM1 (cysteine rich transmembrane BMP regulator 1)
- ETAA1 (ETAA1 activator of ATR kinase)
- GSTZ1 (glutathione S-transferase zeta 1)
- ARTN (artemin)
- CLN3 (CLN3 lysosomal/endosomal transmembrane protein, battenin)
- MLLT11 (MLLT11 transcription factor 7 cofactor)
- ACO2 (aconitase 2)
- ALPG (alkaline phosphatase, germ cell)
- COPZ2 (coat protein complex I subunit zeta 2)
- FIS1 (fission, mitochondrial 1)
- MEST (mesoderm specific transcript)
- BNC2 (basonuclin zinc finger protein 2)
- RBM6 (RNA binding motif protein 6)
- ERG (ETS transcription factor ERG)
- CACNG5 (calcium voltage-gated channel auxiliary subunit gamma 5)
- ENSA (endosulfine alpha)
- ABCC3 (ATP binding cassette subfamily C member 3)
- GAR1 (GAR1 ribonucleoprotein)
- IL22RA1 (interleukin 22 receptor subunit alpha 1)
- ID4 (inhibitor of DNA binding 4)
- APOE (apolipoprotein E)
- CSF2RA (colony stimulating factor 2 receptor subunit alpha)
- BMAL1 (basic helix-loop-helix ARNT like 1)
- COPS8 (COP9 signalosome subunit 8)
- CCL18 (C-C motif chemokine ligand 18)
- GAPDH (glyceraldehyde-3-phosphate dehydrogenase)
- PRR14 (proline rich 14)
- ITGA2 (integrin subunit alpha 2)
- GNG5 (G protein subunit gamma 5)
- AKR1C3 (aldo-keto reductase family 1 member C3)
- EHD4 (EH domain containing 4)
- TIPARP (TCDD inducible poly(ADP-ribose) polymerase)
- DPM2 (dolichyl-phosphate mannosyltransferase subunit 2, regulatory)
- GULP1 (GULP PTB domain containing engulfment adaptor 1)
- GHR (growth hormone receptor)
- AMACR (alpha-methylacyl-CoA racemase)
- NFIB (nuclear factor I B)
- PPIG (peptidylprolyl isomerase G)
- GLUL (glutamate-ammonia ligase)
- PPP6R1 (protein phosphatase 6 regulatory subunit 1)
- AGRN (agrin)
- CRYGB (crystallin gamma B)
- CFH (complement factor H)
- NOTCH1 (notch receptor 1)
- ANXA2P2 (annexin A2 pseudogene 2)
- CALCRL (calcitonin receptor like receptor)
- PKP3 (plakophilin 3)
- CARMIL1 (capping protein regulator and myosin 1 linker 1)
- APBA1 (amyloid beta precursor protein binding family A member 1)
- BNIP3 (BCL2 interacting protein 3)
- CORO1A (coronin 1A)
- CACYBP (calcyclin binding protein)
- ATP2A3 (ATPase sarcoplasmic/endoplasmic reticulum Ca2+ transporting 3)
- MAPKBP1 (mitogen-activated protein kinase binding protein 1)
- ACADL (acyl-CoA dehydrogenase long chain)
- CCNA2 (cyclin A2)
- ELOB (elongin B)
- COX7A2 (cytochrome c oxidase subunit 7A2)
- ITSN1 (intersectin 1)
- CAPN10 (calpain 10)
- EIF3A (eukaryotic translation initiation factor 3 subunit A)
- EMX1 (empty spiracles homeobox 1)
- DLEC1 (DLEC1 cilia and flagella associated protein)
- VWA7 (von Willebrand factor A domain containing 7)
- ASIC2 (acid sensing ion channel subunit 2)
- KAT2B (lysine acetyltransferase 2B)
- AK2 (adenylate kinase 2)
- BHLHE40 (basic helix-loop-helix family member e40)
- TM4SF1 (transmembrane 4 L six family member 1)
- ACHE (acetylcholinesterase (Yt blood group))
- BTNL2 (butyrophilin like 2)
- DNAH6 (dynein axonemal heavy chain 6)
- FMO2 (flavin containing dimethylaniline monoxygenase 2)
- ASCL1 (achaete-scute family bHLH transcription factor 1)
- DCTD (dCMP deaminase)
- IGFBP1 (insulin like growth factor binding protein 1)
- CARD10 (caspase recruitment domain family member 10)
- ADAR (adenosine deaminase RNA specific)
- CRYGC (crystallin gamma C)
- ATXN2L (ataxin 2 like)
- CAPRIN1 (cell cycle associated protein 1)
- FBXL12 (F-box and leucine rich repeat protein 12)
- ZNF132 (zinc finger protein 132)
- CD163 (CD163 molecule)
- ATP6V0E1 (ATPase H+ transporting V0 subunit e1)
- APEH (acylaminoacyl-peptide hydrolase)
- DSG2 (desmoglein 2)
- PTK2B (protein tyrosine kinase 2 beta)
- ATAD2 (ATPase family AAA domain containing 2)
- ADARB1 (adenosine deaminase RNA specific B1)
- ATP2B1 (ATPase plasma membrane Ca2+ transporting 1)
- GFAP (glial fibrillary acidic protein)
- SORBS3 (sorbin and SH3 domain containing 3)
- EPS8L1 (EPS8 signaling adaptor L1)

Down-regulated or lower (54):
- ABHD17A (abhydrolase domain containing 17A, depalmitoylase)
- ABHD4 (abhydrolase domain containing 4, N-acyl phospholipase B)
- ACTR5 (actin related protein 5)
- ADAMTS8 (ADAM metallopeptidase with thrombospondin type 1 motif 8)
- ADAMTSL3 (ADAMTS like 3)
- ALX3 (ALX homeobox 3)
- AMD1 (adenosylmethionine decarboxylase 1)
- ANKRD12 (ankyrin repeat domain 12)
- ANXA3 (annexin A3)
- APOA1 (apolipoprotein A1)
- ARL1 (ARF like GTPase 1)
- ARL2BP (ARF like GTPase 2 binding protein)
- ASGR1 (asialoglycoprotein receptor 1)
- ASXL2 (ASXL transcriptional regulator 2)
- ATAD3A (ATPase family AAA domain containing 3A)
- C2CD2 (C2 calcium dependent domain containing 2)
- C8orf44 (chromosome 8 putative open reading frame 44)
- CCDC85B (coiled-coil domain containing 85B)
- CCNC (cyclin C)
- CD84 (CD84 molecule)
- CHML (CHM like Rab escort protein)
- CPNE6 (copine 6)
- CPOX (coproporphyrinogen oxidase)
- CROCC (ciliary rootlet coiled-coil, rootletin)
- DIPK2B (divergent protein kinase domain 2B)
- DNAJC1 (DnaJ heat shock protein family (Hsp40) member C1)
- DNASE1L1 (deoxyribonuclease 1 like 1)
- DUSP4 (dual specificity phosphatase 4)
- EED (embryonic ectoderm development)
- EEF1G (eukaryotic translation elongation factor 1 gamma)
- EIF4EBP1 (eukaryotic translation initiation factor 4E binding protein 1)
- EIF4G1 (eukaryotic translation initiation factor 4 gamma 1)
- GJA5 (gap junction protein alpha 5)
- GUCY1A2 (guanylate cyclase 1 soluble subunit alpha 2)
- HRC (histidine rich calcium binding protein)
- IFNA2 (interferon alpha 2)
- JMJD6 (jumonji domain containing 6, arginine demethylase and lysine hydroxylase)
- KBTBD2 (kelch repeat and BTB domain containing 2)
- KCNJ12 (potassium inwardly rectifying channel subfamily J member 12)
- KHDC4 (KH domain containing 4, pre-mRNA splicing factor)
- MAP2K6 (mitogen-activated protein kinase kinase 6)
- MDN1 (midasin AAA ATPase 1)
- MVB12B (multivesicular body subunit 12B)
- OPLAH (5-oxoprolinase, ATP-hydrolysing)
- OR7A5 (olfactory receptor family 7 subfamily A member 5)
- PCM1 (pericentriolar material 1)
- PGGT1B (protein geranylgeranyltransferase type I subunit beta)
- PTPRK (protein tyrosine phosphatase receptor type K)
- RLBP1 (retinaldehyde binding protein 1)
- RPS6 (ribosomal protein S6)
- ST7 (suppression of tumorigenicity 7)
- STAT5B (signal transducer and activator of transcription 5B)
- TGFBR2 (transforming growth factor beta receptor 2)
- TUBB6 (tubulin beta 6 class V)
